KLC4
Homo sapiens, Harmonizome dataset CM4AI KOLF21J CRISPRi Gene Perturbation Atlas

kinesin light chain 4.  (NCBI Entrez Gene Database, 89953)

Set type: gene perturbation
Association: gene-gene perturbation associations by differential expression of gene A following perturbation of gene B
Measurement: gene expression by RNA-seq

Increased expression (193):
ADGRG1, SCGN, ALOX15, NCMAP, TMEM176B, NXPH3, PCDHB8, OR2B6, CASP5, LRRD1, GOT1L1, PDE6H, ULBP1, BRD10, ACOT1, IZUMO1, DNMT3L, TAS2R31, SLC22A16, ATP6V1B1, DUSP10, GJA10, F2, ADAT3, LRRIQ4,
LONRF3, SETSIP, HBB, TREML1, CRYGN, CELA1, RGPD3, LCN10, ASB17, TUBB8, SCNN1G, C19orf38, ARSF, SLC39A5, RFPL3, PDE3B, HMX3, AWAT1, SPMIP7, CCDC198, CCN6, SHLD2, ANGPTL8, TLE7, SEPTIN14,
AVPR1B, KRT80, FLACC1, ODAPH, CCDC188, CIMIP1, IRF2-DT, TMDD1, SPMIP3, GREP1, SMIM43, MINDY4B, H3C3, PKD2L1, SMLR1, HNF1A, HNF1B, BEST3, PGLYRP2, TSPO2, MS4A13, HSPB6, LRTM3, LRRN4CL, TUBA4B,
CSAG3, OR1C1, ASB4, MYPN, RAB36, XKRX, TSPAN1, ARL14EPL, GATA3, GDF10, LVRN, ETNPPL, MAB21L3, ITGBL1, DCAF12L2, DES, ERMN, FAM209A, PAG1, PCDHGA4, SHISA8, ISLR, RORC, IL12A, TIPE2,
P2RX3, AKNAD1, ZNF132, KCNS1, AQP7, SPATA31A1, S100A14, LCN8, TNR, HSD17B13, RAD51AP2, C2orf66, KLF1, TBC1D10C, PLET1, HAVCR1, SOWAHD, PRSS55, C9orf50, KCNK15, RGS4, KRT40, NKPD1, WNT10B, ADAM18,
SIDT1, NLRP6, NRGN, ALDH1A1, FAM81B, SGCG, ZNF804A, ITGAX, IFITM10, GPRC6A, KLK11, EPX, GH1, CHRM4, VAV1, FGF16, HIGD2B, AQP1, TRPM5, RFPL4B, LY6G6D, IL26, IFNK, TGM1, GPAT2,
DKKL1, RCOR2, MAP1A, DXO, PMP22, LINGO2, LSM2, HEY1, SEC22C, LOC102723564, GALNT6, PRDM11, SAYSD1, FAN1, NAGA, ICMT, B3GAT3, LRP4, VPS8, RSPH14, CAPN14, B3GALT2, DNAI2, KIF15, COLGALT1,
HMSD, AP5S1, ABHD17A, NPIPB9, LACC1, BSCL2, FPGS, ACAA2, GALNT11, CDHR3, DLGAP1, SF3A3, SMAD6, SNORC, ZNF625, POLD1, PCBP1, ITSN1

Decreased expression (102):
AGBL1, BTK, CRB1, EPPIN, P4HA3, THRSP, PARP10, KCNE2, P2RX7, TTPA, TMEM150B, PSORS1C2, MSANTD1, PHEX, TMC3, CHRNB2, PARP15, ST13, INCA1, KCTD18, DND1, ESPNL, IP6K3, VSIG1, PARVG,
CFAP52, PLA2G2C, ZC3H11A, KLK15, ART4, ZNF98, SLC35D3, MEIKIN, CHRM5, ZC3H4, FOXI3, MYADM, UFL1, CYB5R2, PRKAR1A, EPSTI1, ILDR1, SLC6A11, TACC3, FAM20A, AP5Z1, PLCXD2, RGS22, COL9A2, MAMSTR,
SYCE3, LOC124904542, SULT1C2, UPP2, ELMO3, TNFAIP3, ZNF222, C1orf202, CFAP73, ALDH1L1, PPIC, ACYP1, PCDH1, ZFP91, SH3BGR, ZNF841, LIMA1, TMEM169, FOXRED1, KCNMA1, ENPP2, MAP1B, GNAI1, TWNK, ALKBH8,
CCDC69, PDXDC1, CCDC142, NUP88, ATP6V0B, DKK3, MLH1, STK36, AP2M1, OR6A2, GARIN1B, SLFN13, GALNT9, TMT1B, PI15, PHF11, RANBP1, CRACR2A, COL1A2, XNDC1N, SAP130, C1orf74, MGAT5, RAD21, ABRAXAS2,
ABCA3, CAPRIN1
